# CPC006 NCIH596 6H-BRD-K57080016-80.0

Organism: Homo sapiens
Source: Enrichr library LINCS L1000 Chem Pert
Set type: genes differentially expressed after treatment with a drug or compound
Resource: https://clue.io/

Up-regulated or higher (44):
- ABI2 (abl interactor 2)
- ABR (ABR activator of RhoGEF and GTPase)
- ACTL7A (actin like 7A)
- AFF1 (ALF transcription elongation factor 1)
- AKR1C3 (aldo-keto reductase family 1 member C3)
- ALDH6A1 (aldehyde dehydrogenase 6 family member A1)
- ASS1 (argininosuccinate synthase 1)
- ATP7A (ATPase copper transporting alpha)
- BEX4 (brain expressed X-linked 4)
- CASKIN2 (CASK interacting protein 2)
- CCDC25 (coiled-coil domain containing 25)
- CCT8L2 (chaperonin containing TCP1 subunit 8 like 2)
- CCZ1 (CCZ1 vacuolar protein trafficking and biogenesis associated)
- CGA (glycoprotein hormones, alpha polypeptide)
- CLBA1 (clathrin binding box of aftiphilin containing 1)
- COL4A3 (collagen type IV alpha 3 chain)
- COPZ2 (coat protein complex I subunit zeta 2)
- COX7C (cytochrome c oxidase subunit 7C)
- CRYZ (crystallin zeta)
- CYP2E1 (cytochrome P450 family 2 subfamily E member 1)
- DAG1 (dystroglycan 1)
- DCAF8 (DDB1 and CUL4 associated factor 8)
- DENND2D (DENN domain containing 2D)
- DNMT1 (DNA methyltransferase 1)
- DSP (desmoplakin)
- ELK4 (ETS transcription factor ELK4)
- ELOC (elongin C)
- FTSJ1 (FtsJ RNA 2'-O-methyltransferase 1)
- GNAT1 (G protein subunit alpha transducin 1)
- GORASP2 (golgi reassembly stacking protein 2)
- HADHA (hydroxyacyl-CoA dehydrogenase trifunctional multienzyme complex subunit alpha)
- HDGFL3 (HDGF like 3)
- IPPK (inositol-pentakisphosphate 2-kinase)
- LAMP2 (lysosome associated membrane protein 2)
- NFIB (nuclear factor I B)
- P2RY14 (purinergic receptor P2Y14)
- P2RY2 (purinergic receptor P2Y2)
- RBCK1 (RANBP2-type and C3HC4-type zinc finger containing 1)
- RBKS (ribokinase)
- REX1BD (required for excision 1-B domain containing)
- SFRP1 (secreted frizzled related protein 1)
- TAFAZZIN (tafazzin, phospholipid-lysophospholipid transacylase)
- TMEM231 (transmembrane protein 231)
- UBE3C (ubiquitin protein ligase E3C)

Down-regulated or lower (68):
- ANK2 (ankyrin 2)
- SH3BP5 (SH3 domain binding protein 5)
- TOX4 (TOX high mobility group box family member 4)
- VIPAS39 (VPS33B interacting protein, apical-basolateral polarity regulator, spe-39 homolog)
- ATP6V0C (ATPase H+ transporting V0 subunit c)
- EPHA3 (EPH receptor A3)
- DIPK2B (divergent protein kinase domain 2B)
- AQP1 (aquaporin 1 (Colton blood group))
- CETN2 (centrin 2)
- CYP3A7 (cytochrome P450 family 3 subfamily A member 7)
- BHLHE40 (basic helix-loop-helix family member e40)
- AURKA (aurora kinase A)
- AK2 (adenylate kinase 2)
- CLDN7 (claudin 7)
- FOXG1 (forkhead box G1)
- CNPY2 (canopy FGF signaling regulator 2)
- NCAPD2 (non-SMC condensin I complex subunit D2)
- UTP25 (UTP25 small subunit processome component)
- SPEN (spen family transcriptional repressor)
- DAZAP2 (DAZ associated protein 2)
- CA4 (carbonic anhydrase 4)
- ADGRE5 (adhesion G protein-coupled receptor E5)
- CACNB2 (calcium voltage-gated channel auxiliary subunit beta 2)
- ANXA11 (annexin A11)
- ZNF821 (zinc finger protein 821)
- KCTD5 (potassium channel tetramerization domain containing 5)
- IL4R (interleukin 4 receptor)
- DLEC1 (DLEC1 cilia and flagella associated protein)
- COPE (coat protein complex I subunit epsilon)
- ANXA2P2 (annexin A2 pseudogene 2)
- FN1 (fibronectin 1)
- ITGA2B (integrin subunit alpha 2b)
- DLGAP1 (DLG associated protein 1)
- COLGALT2 (collagen beta(1-O)galactosyltransferase 2)
- CHMP1B (charged multivesicular body protein 1B)
- AKR1C1 (aldo-keto reductase family 1 member C1)
- TMED10 (transmembrane p24 trafficking protein 10)
- CCL18 (C-C motif chemokine ligand 18)
- ALX3 (ALX homeobox 3)
- CD164 (CD164 molecule)
- ERAP1 (endoplasmic reticulum aminopeptidase 1)
- HSPG2 (heparan sulfate proteoglycan 2)
- CRIPT (CXXC repeat containing interactor of PDZ3 domain)
- BCL2L10 (BCL2 like 10)
- SMYD3 (SET and MYND domain containing 3)
- BCL2 (BCL2 apoptosis regulator)
- HEMK1 (HemK methyltransferase 1, mitochondrial release factors N(5)-glutamine)
- HNRNPH2 (heterogeneous nuclear ribonucleoprotein H2)
- AGL (amylo-alpha-1,6-glucosidase and 4-alpha-glucanotransferase)
- ABHD2 (abhydrolase domain containing 2, acylglycerol lipase)
- CNOT6 (CCR4-NOT transcription complex subunit 6)
- ERLIN1 (ER lipid raft associated 1)
- LSM14A (LSM14A mRNA processing body assembly factor)
- ARHGAP25 (Rho GTPase activating protein 25)
- PRDM16 (PR/SET domain 16)
- ACSBG1 (acyl-CoA synthetase bubblegum family member 1)
- CDV3 (CDV3 homolog)
- GABRR2 (gamma-aminobutyric acid type A receptor subunit rho2)
- BAHCC1 (BAH domain and coiled-coil containing 1)
- AMACR (alpha-methylacyl-CoA racemase)
- APRT (adenine phosphoribosyltransferase)
- EAF2 (ELL associated factor 2)
- CENPM (centromere protein M)
- CARMIL1 (capping protein regulator and myosin 1 linker 1)
- YME1L1 (YME1 like 1 ATPase)
- HDAC6 (histone deacetylase 6)
- BIRC5 (baculoviral IAP repeat containing 5)
- BCL10 (BCL10 immune signaling adaptor)
